# O3FAR1 knockdown 96h HT29

Organism: Homo sapiens
Source: Enrichr library L1000 Kinase and GPCR Perturbations
Set type: genes differentially expressed after knockdown, knockout, mutation or overexpression of the named gene
Resource: https://clue.io/

Up-regulated or higher (300):
MBL1P, LRRC31, TTPA, SQOR, TUT1, SUSD6, ZNF814, RABIF, FN3K, UBE2C, NENF, NME5, SORBS3, CCDC69, DNAAF5, RDH16, MYO15A, RAB4B, BTN1A1, H6PD, LOC647070, CBR3, ZNF335, MMP27, SYT12,
CPEB3, RFC1, TCTN1, METRN, NPDC1, SCN10A, GPATCH3, NCR2, LTBP2, MOS, RGS6, TIMM17A, NLRP3, SENP7, EIF2S2, IFT122, AK4, ABHD11, SIRT3, KIR2DL2, SETD3, TP53AIP1, RPL11, ZNF787, MASP2,
MMP24, ARAP1, NFATC3, ERV3-2, KLHL3, ICE2, ARHGAP44, ERAP1, RPL13P5, RAB26, KLK13, XPO6, KIF21B, DCC, PIPOX, KRTAP1-1, GAS7, SLC8A2, ASIC1, COQ8A, SPTBN5, FLNB, MAMLD1, NDUFAF7, ARHGAP45,
KCNAB3, EPB42, SLC4A10, LAGE3, NR2C2, OSBP, PTPN14, GPR65, EXTL1, PCDHA3, CCZ1, UBA5, GCM1, KANSL3, GSTT4, NARF, NSD3, MED12, ADORA3, SLC26A2, SIK2, KRT37, ITGAM, FOXD2, PCK2,
TNFRSF9, AARS1, RPL6, PTN, HCG4B, FAT2, GRK6, OPRPN, DHDDS, NPEPL1, MYO6, OR7E19P, MTHFD2, NOL8, ZBTB40, NR6A1, ENTPD3, SLC31A1, OR6A2, GNL3, CD3G, COX7C, GPHN, KLRC4, P2RY4,
SGCD, COMMD4, GDE1, ERBB3, OR7E14P, DLGAP1, C8A, TRHR, ADARB2, HLCS, SUPT7L, ST8SIA5, ZNF446, HACL2, NDUFV1, ITIH1, HEMK2, CDC123, PABPC1, DIAPH2-AS1, CFTR, SAYSD1, LMTK2, ATP5MC2, MEPE,
PIN4, SLC25A38, E2F2, KAZN, CRY2, CHRNA6, PDSS2, APBB2, EPHB6, POLR3B, CHPF2, IFNA7, AGO4, ATP8A2, TMEM231, RNF17, ZNF277, GNA13, HRG, HSPBAP1, POLR3E, CERS4, SH2B1, MC3R, TBC1D2B,
PPM1A, KLHL35, ACTG1, CLMN, SLC1A4, FAF1, POLG, MAT2A, PAIP2B, ZNF480, IFNA1, PACS2, ZNF408, TAAR5, KLRD1, LOC339290, KCNA2, U2AF2, UBAP2L, APBA3, VPS13D, LINC02249, FAM3A, RPLP2, DAO,
LUZP4, IFI16, CBLB, MYBBP1A, NDUFB3, CDKN2D, SSTR4, STOML2, KAT7, SETDB1, RPL26, RBM25, PLCE1, USP22, PSG6, PPP6R1, TRADD, NAP1L2, DNAJC16, ZNF75D, NRIP2, RPL10A, MYL5, ZNF133, NPHS2,
ABI2, TMEM74B, TRIM58, NPAP1, GDI2, ASIC3, C9, MXD4, CALCB, GNB1L, IFNA21, MIS18BP1, PIM2, RPGRIP1, ATP9A, MLH3, TSPAN12, MIR22HG, SKIC2, RDH8, VN1R1, MEGF8, PHF8, TTF1, PRPF40A,
SLC17A9, DOK1, MTMR8, KDM8, MCTS1, SLC24A2, ZNF37BP, FGF20, FOCAD, PACRG, PLEKHS1, POLR2J4, STK38, TEX15, ATP2C2, CD37, AP5S1, SULT1A2, PYHIN1, HCFC1, EIF4EBP1, ANGEL1, STARD8, TMEM8B, EHMT1,
PMVK, PCDHB11, OR12D3, TRAPPC10, SSR4, STEAP1B, SEC31A, CCDC7, CD3E, CST3, HTT, ZNF574, TMED1, FAAP24, IL36RN, FAM117A, TMEM94, DAP3, PVALB, BCAN, SON, PCNX2, FAM120A, KRT38, CHST11

Down-regulated or lower (300):
A4GNT, ACTR3B, ACVR2A, ADAM28, ADAM3A, ADAMTS7, ADAMTS8, ADGRD2, AFF4, AGMAT, AHCY, AMELY, ANKRD27, ANTXR1, ANXA2, AOC4P, AP3D1, AREG, ARHGAP28, ARHGEF15, ARR3, ATP1B3, BAAT, BOK, BPNT1,
BTNL2, C2CD5, C3orf36, C5AR2, CABP2, CASP5, CASQ2, CASR, CCDC25, CCDC81, CCDC93, CCNK, CD8B, CDX4, CFL1, CHRND, CIC, CNDP2, COLQ, CORO1C, CRHR2, CRYBG2, CST1, CTAGE11P, CTDP1,
DEDD, DEFB126, DKFZP434A062, DNAAF1, DNAJC8, DOCK5, DR1, DTNB, DYNC1LI1, EEF1E1, EIF2S1, ENPEP, EP300, EPO, ERBB2, ERVMER34-1, EYA4, FABP4, FAM168B, FBXW10B, FETUB, FGF6, FLJ11292, FOS, FOXM1,
FOXN3, FUT5, FXN, FXYD7, GABRG3, GADD45GIP1, GAN, GBA3, GEM, GINS4, GLP1R, GLP2R, GNAI2, GNPDA1, GPKOW, GPN1, GPR135, GPR20, GPR45, GPR52, GRIN2B, GSTM2, GTF3C2, GTPBP10, H2BC3,
H2BC9, H4C13, H4C4, HACD3, HEXB, HNRNPK, HOMER2, HOXB2, HPSE2, HR, HSF1, HSF2BP, HTR2C, HUS1, HYAL4, IFNA10, IGFBP1, IGHMBP2, IL1A, IL21R, IL33R, IL4, INTS6, ITGAE, KAT6A,
KCNG1, KCNJ3, KCNJ6, KCNQ1DN, KCNQ4, KDSR, KIR3DX1, KLHL1, KLHL11, KPNA1, KRT83, LAMC2, LINC00474, LMAN1L, LOC100129361, LOC100129648, LOC100130741, LOC257152, LSR, MAB21L2, MAGEL2, MDFI, MED13, METTL18, MIOS,
MITF, MOCS2, MRPL40, MRPS31, MS4A5, MUC5AC, MYH13, MYO5A, MYRF, NAALADL1, NCAPH2, NDOR1, NDUFA9, NDUFS1, NECAB3, NEFL, NEUROD4, NEUROD6, NEUROG3, NGLY1, NPY4R, NRAS, NRP1, NT5DC2, NTS,
NUFIP1, OBSL1, OPRM1, OR5I1, ORMDL2, OTOF, OTUD7B, OXCT2, PAGR1, PAQR5, PAX4, PCDHB1, PDGFB, PDX1, PEX13, PFDN1, PIK3IP1, PIWIL2, PLAC4, PLEKHH3, PLS1, PNMA3, PNN, POU2F2, POU3F1,
PPM1G, PPP1CB, PPP1R3A, PPP2CA, PRIM2, PRPF39, PSMB2, PSMD14, PSORS1C1, PTGER1, PTPN21, PTPN22, PVT1, RAB3B, RAD51AP1, RBBP8, RBBP9, RBM12B-AS1, RDX, RECQL4, RFPL2, RGS7, RNF185, RPF1, RPS29,
RSU1, RTN4, S100A1, S1PR2, SCEL, SDF4, SECISBP2L, SEMA4F, SEMG1, SFSWAP, SGCG, SH3BP1, SLC14A2, SLC16A10, SLC22A8, SLC25A17, SLC27A6, SLC35B1, SLC35D1, SLC4A1AP, SLC5A6, SLC6A7, SMARCD1, SNAP23, SPATS2,
SPIN1, SPRY4, SPTBN4, SSX2IP, STK25, STK38L, STMN3, STX7, SULT1C2, SURF1, TAAR3P, TAF5, TARBP2, TAT, TBC1D10B, TCN2, TCP11L1, TESPA1, TEX264, TEX28, TEX30, THOC5, TIA1, TIPARP, TLX2,
TMEM40, TMEM50A, TNFRSF21, TOPBP1, TRMT61A, TSKS, TSN, TUB, TUBA3C, UBXN4, VPS13A, VPS28, VPS53, VSIG10, VSIG4, WRNIP1, WSB2, XAB2, ZDHHC17, ZNF124, ZNF180, ZSCAN12, ZSCAN16, ZSCAN32, ZXDB
